# CPC014 A375 6H-ei-215-10.0

Organism: Homo sapiens
Source: Enrichr library LINCS L1000 Chem Pert
Set type: genes differentially expressed after treatment with a drug or compound
Resource: https://clue.io/

Up-regulated or higher (61):
ABCA5, ADCY2, ADH5, ADRA1A, AK2, AP3S2, APBB2, APEH, ARHGAP35, ATF2, BAHCC1, BCLAF1, BCR, C11orf71, C1QB, CCDC59, CCDC91, CD6, CDADC1, CDH3, CHRNG, CLN5, CNOT8, COQ8A, CTF1,
CTRB2, CYP2A7, EZH2, FBXL12, FN1, GABRA3, GAPDH, GREM2, GRID2, HEMK1, HSD17B11, HTR5A, IFI44L, ITM2B, KIF18B, KIF5C, KLC2, MNAT1, NOTCH1, NPHS1, NPM1, NPM3, NQO2, NR3C1, PHKB,
PRCP, PRY, REG1CP, SMNDC1, TCERG1, THAP11, TNK2, UBE2C, UTP25, WWOX, ZSCAN12

Down-regulated or lower (29):
DYRK1B H2BC8 ZMYM2 HSPH1 DSP IFNA14 ELK4 COL11A2 BNIP3 TRIB1 DKC1 ACOT7 COL2A1 ARL1 ITGB4 FAM120A MELK DNAJC1 ARMH3 SEC63 CTSD GABRR2 SESN1 ATP8B4 DOP1A
PARP1 CCL22 CADM4 ZNF10
